CPD002 MCF7 24H-parthenolide-10.0
Homo sapiens, Enrichr library LINCS L1000 Chem Pert

Set type: genes differentially expressed after treatment with a drug or compound
Resource: https://clue.io/

Up-regulated or higher (140):
ARID4A KCNJ12 CAPRIN1 GPRASP3 SRPK3 DDX4 TAF1A ITCH BAZ2B SLC29A1 AK2 FUT1 TMEM258 PLXDC1 SSTR3 ERGIC3 DICER1 BNC2 CD81 RFPL2 GHR PLSCR2 KAZN ZNF821 GSTM1
RETREG2 B3GALT1 FDFT1 KCNK7 BICD2 ZNF93 CREBL2 SRGN ZNHIT1 GCLC TBC1D1 SIKE1 AGL SOX11 LOC389906 RFX1 EPHA3 CYLD RGS5 ARF6 FBXL12 SLC30A10 METTL4 CCR3 LMO4
SPPL2B ADRA1A CTRB2 HDLBP PTK2B DTL NQO2 ANKRD12 ALMS1 CDC40 SYNGR3 AMZ2 EP300 PROS1 ZRSR2 CD40 EDNRA USP14 TRIM13 LOXL1 LOC339290 GLRA3 CHKB CLN5 APEH
CDK13 CSF3R HEBP1 SPINK2 RNASEH2A DNAH9 SLC38A6 ESR1 PLP1 ETV2 HNRNPH2 HLTF RPL18 SERPINB3 ABCB4 ABAT CDHR1 ARL4C SLC22A1 ELAVL1 RAC2 DNMT3L ERC2 AGO2 MBNL2
STIMATE CAV2 ZNF669 SH3BP5 SLC3A2 ERLIN1 PKLR ABCA1 ALDOB CASKIN2 TM2D3 CCL17 PLXNA1 NOC2L AFAP1 RPAP1 CLN3 DBI GCAT HADHA AASS DBH RIMS2 PODXL CEP76
HSPA13 CACNA1D LYRM1 KCND3 HLF ABCB6 CAV1 LOC100170939 SQLE CD36 ARHGEF3 UBR7 AQP1 INTS9 ZW10

Down-regulated or lower (70):
- FAM120A (family with sequence similarity 120 member A)
- LSR (lipolysis stimulated lipoprotein receptor)
- ADGRB3 (adhesion G protein-coupled receptor B3)
- GM2A (ganglioside GM2 activator)
- APOOL (apolipoprotein O like)
- ACTB (actin beta)
- ADCY1 (adenylate cyclase 1)
- DPT (dermatopontin)
- CHD7 (chromodomain helicase DNA binding protein 7)
- ACSF2 (acyl-CoA synthetase family member 2)
- ATP8B2 (ATPase phospholipid transporting 8B2)
- TAX1BP1 (Tax1 binding protein 1)
- ASCC3 (activating signal cointegrator 1 complex subunit 3)
- RADX (RPA1 related single stranded DNA binding protein, X-linked)
- NPM1 (nucleophosmin 1)
- ETF1 (eukaryotic translation termination factor 1)
- CAPN3 (calpain 3)
- CDK16 (cyclin dependent kinase 16)
- WDR83OS (WD repeat domain 83 opposite strand)
- EIF5A (eukaryotic translation initiation factor 5A)
- COCH (cochlin)
- CACNB1 (calcium voltage-gated channel auxiliary subunit beta 1)
- DR1 (down-regulator of transcription 1)
- CENPC (centromere protein C)
- FZD1 (frizzled class receptor 1)
- SKP1 (S-phase kinase associated protein 1)
- BMP15 (bone morphogenetic protein 15)
- ADCK2 (aarF domain containing kinase 2)
- CES3 (carboxylesterase 3)
- GAR1 (GAR1 ribonucleoprotein)
- CHD8 (chromodomain helicase DNA binding protein 8)
- CCR1 (C-C motif chemokine receptor 1)
- CAPRIN1 (cell cycle associated protein 1)
- FAXDC2 (fatty acid hydroxylase domain containing 2)
- CYP51A1 (cytochrome P450 family 51 subfamily A member 1)
- ACOX1 (acyl-CoA oxidase 1)
- CDH4 (cadherin 4)
- LBR (lamin B receptor)
- CXCL2 (C-X-C motif chemokine ligand 2)
- DCP1A (decapping mRNA 1A)
- CLN3 (CLN3 lysosomal/endosomal transmembrane protein, battenin)
- DUSP3 (dual specificity phosphatase 3)
- NRG1 (neuregulin 1)
- NAV2 (neuron navigator 2)
- CLCNKB (chloride voltage-gated channel Kb)
- DLGAP1 (DLG associated protein 1)
- CCDC85B (coiled-coil domain containing 85B)
- LRRC41 (leucine rich repeat containing 41)
- CPSF7 (cleavage and polyadenylation specific factor 7)
- EML3 (EMAP like 3)
- APOE (apolipoprotein E)
- AASDHPPT (aminoadipate-semialdehyde dehydrogenase-phosphopantetheinyl transferase)
- CCDC40 (coiled-coil domain 40 molecular ruler complex subunit)
- BCL7A (BAF chromatin remodeling complex subunit BCL7A)
- NET1 (neuroepithelial cell transforming 1)
- CIRBP (cold inducible RNA binding protein)
- CD7 (CD7 molecule)
- CREBBP (CREB binding lysine acetyltransferase)
- HFE (homeostatic iron regulator)
- IL1R1 (interleukin 1 receptor type 1)
- AP3S2 (adaptor related protein complex 3 subunit sigma 2)
- DNPH1 (2'-deoxynucleoside 5'-phosphate N-hydrolase 1)
- GRK3 (G protein-coupled receptor kinase 3)
- NPM3 (nucleophosmin/nucleoplasmin 3)
- IGFBP1 (insulin like growth factor binding protein 1)
- ST7 (suppression of tumorigenicity 7)
- STAT5B (signal transducer and activator of transcription 5B)
- ATP2A3 (ATPase sarcoplasmic/endoplasmic reticulum Ca2+ transporting 3)
- ASS1 (argininosuccinate synthase 1)
- BABAM2 (BRISC and BRCA1 A complex member 2)
